Organism: Homo sapiens
Source: Harmonizome dataset CM4AI KOLF21J CRISPRi Gene Perturbation Atlas
Set type: gene perturbation
Association: gene-gene perturbation associations by differential expression of gene A following perturbation of gene B
Measurement: gene expression by RNA-seq

Increased expression (246):
GPHA2, SLC38A5, VPS9D1, QTGAL, SLC25A48, SLC4A3, CFAP70, CYC1, TSGA10IP, C1orf167, TGFBI, GPRIN3, DACT2, GAL3ST1, C1orf53, RNF128, PATL2, SGCZ, ATXN7L2, GJC2, FAM156A, CACNA1F, PRELP, DDR2, SACK1A,
KCNJ9, NBPF19, ZFP57, SOX15, UPB1, TNK1, MYBPC3, AZGP1, ATG9B, QRFPR, KCNJ8, LAMC2, GADL1, ITGB1BP2, LDHC, SPACA3, TNFSF9, CFAP54, GAD1, PLA2G10, ZNF564, ST8SIA4, SPDEF, HIGD1B, ZNF45,
SLC44A1, BSX, BTBD17, B3GALT2, PRODH, TDRD9, NALCN, OR1L6, SLC3A1, MX1, F2, LGR6, RHOJ, SAXO5, PANK4, RIPK4, IKBIP, FMOD, MTFP1, ABCC11, VASN, FOXC1, PCP4L1, ABHD14B, MCHR1,
YIPF7, TAS2R30, CIMIP7, AGA-DT, LOC124903372, TMEM272, DNAAF6, NOTCH2NLA, CRYZL2P-SEC16B, PHETA1, SLC7A10, RAG1, LMTK1, DYNAP, C2, SYCP2, AKAP3, COL19A1, ZNF582, LDHD, ABCC6, KLHL31, ARAP2, PDE6A, PROKR2,
DPF3, ZNF597, ACTL8, GLIPR1L1, C1QL3, TBX3, HAPLN1, PTP4A1, TNFRSF18, SLC25A14, PCDHA4, SLFN14, SCRG1, AKAP14, IGFBP7, RPL9, HPX, HAVCR1, CDH18, TNFRSF25, GABRR1, SNX33, C22orf42, VWA3A, IL40,
ERMAP, GOLGA6A, ZNF784, SLC14A2, EDN1, SATL1, UBQLNL, GRK7, TSLP, CCDC74B, KIF9, NOX3, DCLK2, IL19, SEC14L4, LYPD5, RBBP8NL, EFCC1, MARK3, KLHL14, ADAP2, TM4SF19, TMC5, PCDH20, FBXO15,
BCL2L10, DAPL1, RNF207, SEC14L5, ZCCHC18, EMILIN3, MLIP, SLC31A2, PMAIP1, MESP2, MAT1A, LSMEM1, HTR1B, UPK2, SRRM5, IRX4, ZNF319, CCNO, LY6G5B, MFNG, HLA-DMA, MAPK8IP2, BCAS1, ADM5, RHAG,
APOL6, GABRG1, TGM1, DCST1, OTX1, NRG2, ICAM1, NLRP1, LTB4R, LANCL3, C17orf78, NPIPB5, NKPD1, CASR, FSTL3, POTEI, PLGLB2, ACOX2, ARMCX6, HHIP, CCDC157, DAND5, STMND1, ANKRD31, WDFY3,
TMIGD2, PCDHGB4, ZGPAT, USP16, CNOT8, JUNB, RNASE4, ANLN, PIH1D1, COPA, POLR2J, IRAK3, KDM6B, TSSC4, TOLLIP, RALGAPB, DMAC2L, RPS16, ZSCAN18, CIPC, CIMAP3, BMF, CADM3, SGIP1, PTCH2,
PRMT1, ERICH5, DRC3, PLAC1, NOS2, ELAVL1, PCDHGA5, ZNF630, PPP2R5B, PCDH17, GNAO1, LIN37, FAM89A, SMC1B, MESP1, AMDHD1, PRIMA1, LPIN1, EBF1, SLC35F3, MREG

Decreased expression (114):
- CLK3 (CDC like kinase 3)
- LRRC2 (leucine rich repeat containing 2)
- ANKRD18B (ankyrin repeat domain 18B)
- LRRCC1 (leucine rich repeat and coiled-coil centrosomal protein 1)
- MYCBPAP (MYCBP associated protein)
- SMCR8 (SMCR8-C9orf72 complex subunit)
- TSC2 (TSC complex subunit 2)
- DYRK4 (dual specificity tyrosine phosphorylation regulated kinase 4)
- ZNF354B (zinc finger protein 354B)
- WDR24 (WD repeat domain 24)
- CYP27C1 (cytochrome P450 family 27 subfamily C member 1)
- HOMEZ (homeobox and leucine zipper encoding)
- SEC22C (SEC22 homolog C, vesicle trafficking protein)
- MRPL52 (mitochondrial ribosomal protein L52)
- RNF166 (ring finger protein 166)
- MRM3 (mitochondrial rRNA methyltransferase 3)
- NNT (nicotinamide nucleotide transhydrogenase)
- ATP6V0D1 (ATPase H+ transporting V0 subunit d1)
- OSTF1 (osteoclast stimulating factor 1)
- SLC22A5 (solute carrier family 22 member 5)
- MEF2B (myocyte enhancer factor 2B)
- ATG2A (autophagy related 2A)
- SNAPC4 (small nuclear RNA activating complex polypeptide 4)
- TSPOAP1 (TSPO associated protein 1)
- ACACB (acetyl-CoA carboxylase beta)
- PARP16 (poly(ADP-ribose) polymerase family member 16)
- EXOC6 (exocyst complex component 6)
- GLP1R (glucagon like peptide 1 receptor)
- IFT80 (intraflagellar transport 80)
- TPM2 (tropomyosin 2)
- PKIB (cAMP-dependent protein kinase inhibitor beta)
- C5orf24 (chromosome 5 open reading frame 24)
- FBXW12 (F-box and WD repeat domain containing 12)
- ZSCAN25 (zinc finger and SCAN domain containing 25)
- SMC3 (structural maintenance of chromosomes 3)
- FOXB1 (forkhead box B1)
- ASB16 (ankyrin repeat and SOCS box containing 16)
- ZNF324 (zinc finger protein 324)
- CAPN5 (calpain 5)
- ESRRB (estrogen related receptor beta)
- TMEM79 (transmembrane protein 79)
- ARSA (arylsulfatase A)
- ZNF287 (zinc finger protein 287)
- CBARP (CACN subunit beta associated regulatory protein)
- PYCR3 (pyrroline-5-carboxylate reductase 3)
- TMEM106A (transmembrane protein 106A)
- DOK1 (docking protein 1)
- SLC41A2 (solute carrier family 41 member 2)
- ABHD15 (abhydrolase domain containing 15)
- LYSMD2 (LysM domain containing 2)
- FAM3B (FAM3 metabolism regulating signaling molecule B)
- AKAP9 (A-kinase anchoring protein 9)
- LDHA (lactate dehydrogenase A)
- FGF22 (fibroblast growth factor 22)
- AKR1C3 (aldo-keto reductase family 1 member C3)
- TRIM13 (tripartite motif containing 13)
- CCDC196 (coiled-coil domain containing 196)
- PDLIM3 (PDZ and LIM domain 3)
- DEGS1 (delta 4-desaturase, sphingolipid 1)
- TSBP1 (testis expressed basic protein 1)
- SPAG1 (sperm associated antigen 1)
- SLC10A1 (solute carrier family 10 member 1)
- OR2H2 (olfactory receptor family 2 subfamily H member 2)
- NPAS2 (neuronal PAS domain protein 2)
- PROSER3 (proline and serine rich 3)
- C4orf51 (chromosome 4 open reading frame 51)
- MCF2 (MCF.2 cell line derived transforming sequence)
- CREG2 (cellular repressor of E1A stimulated genes 2)
- BAIAP2 (BAR/IMD domain containing adaptor protein 2)
- NPHS1 (NPHS1 adhesion molecule, nephrin)
- TAGLN3 (transgelin 3)
- TIGD6 (tigger transposable element derived 6)
- SHISA4 (shisa family member 4)
- SSPN (sarcospan)
- FAHD2A (fumarylacetoacetate hydrolase domain containing 2A)
- TRIM47 (tripartite motif containing 47)
- SHD (Src homology 2 domain containing transforming protein D)
- C2CD2L (C2CD2 like)
- SCUBE3 (signal peptide, CUB domain and EGF like domain containing 3)
- MAOA (monoamine oxidase A)
- TBC1D10A (TBC1 domain family member 10A)
- SLC10A3 (solute carrier family 10 member 3)
- ST8SIA5 (ST8 alpha-N-acetyl-neuraminide alpha-2,8-sialyltransferase 5)
- EIF2S3 (eukaryotic translation initiation factor 2 subunit gamma)
- LRP3 (LDL receptor related protein 3)
- CDHR1 (cadherin related family member 1)
- ATP6V1E2 (ATPase H+ transporting V1 subunit E2)
- LRRC59 (leucine rich repeat containing 59)
- PSRC1 (proline and serine rich coiled-coil 1)
- CYB5R2 (cytochrome b5 reductase 2)
- CCDC15 (coiled-coil domain containing 15)
- PCYOX1L (prenylcysteine oxidase 1 like)
- ZC2HC1C (zinc finger C2HC-type containing 1C)
- SH3BGR (SH3 domain binding glutamate rich protein)
- ZP3 (zona pellucida glycoprotein 3)
- GLUL (glutamate-ammonia ligase)
- PRH1 (proline rich protein HaeIII subfamily 1)
- AP4S1 (adaptor related protein complex 4 subunit sigma 1)
- CLN3 (CLN3 lysosomal/endosomal transmembrane protein, battenin)
- ITPRIP (inositol 1,4,5-trisphosphate receptor interacting protein)
- ACSF2 (acyl-CoA synthetase family member 2)
- ARHGAP44 (Rho GTPase activating protein 44)
- COX18 (cytochrome c oxidase assembly factor COX18)
- RIPPLY3 (ripply transcriptional repressor 3)
- RAB33B (RAB33B, member RAS oncogene family)
- ACTR8 (actin related protein 8)
- CPSF4 (cleavage and polyadenylation specific factor 4)
- KIAA1217 (KIAA1217)
- SP8 (Sp8 transcription factor)
- TTN (titin)
- PODXL2 (podocalyxin like 2)
- CDC42 (cell division cycle 42)
- NRAS (NRAS proto-oncogene, GTPase)
- SUGCT (succinyl-CoA:glutarate-CoA transferase)

Gene list: URM1
ubiquitin related modifier 1.  (NCBI Entrez Gene Database, 81605)
